Griseofulvin-2500 mg/kg in Corn Oil-Rat-Liver-5d
Rattus norvegicus, Enrichr library DrugMatrix

Set type: genes differentially expressed in rat or human cells and tissues after a compound
Resource: https://ntp.niehs.nih.gov/drugmatrix/

Up-regulated or higher (288):
Abat, Abcb11, Abcb6, Abcc2, Abhd8, Acaa1b, Acaca, Acat1, Acly, Acox2, Acsl4, Acsm2, Acss2, Adtrp, Afg3l2, Auh, Agt, Ahcy, Akr1c14, Akr1d1, Akr7a3, Akt2, Alas1, Aldh3a2, Aox1,
Apoa2, Apoe, Arap1, Arl6ip5, Asgr2, Atosa, Atp5f1a, Atp5f1c, Atp5mc1, Atp5mf, Azgp1, Baat, Bcap31, Bkgd, Bola1, Bsg, C13h1orf115, C4bpa, Cavin3, Cbs, Cd14, Cdh1, Cept1, Ces1e, CES5,
Cfi, Chchd3, Chka, Chmp5, Cidea, Cldn3, Clic2, Comt, Cops4, Cops6, Cp, Cpq, Csad, Ctsd, Ctsf, Cyb5a, Cycs, Cyp1a2, Cyp2c6, Cyp2e1, Cyp2f4, Cyp3a18, Cyp3a23-3a1, Cyp3a9, Cyp51,
Cyp7a1, Ddc, Depp1, Dhtkd1, Dram2, Dynll2, Ebpl, Echdc2, Eci3, Eef2, Emc10, Emc3, Enc1, Ephx1, Erlin1, Esd, Etf1, Ethe1, Exosc4, Fads1, Fahd2a, Fbxw5, Fh, Fmo3, Ftcd,
Fth1, Gamt, Gck, Gdi2, Grpel1, Gsr, Gsta2, Gstm1, Gsta3, Gstt3, Gys2, Haao, Hacl1, Havcr1, Hebp1, Herpud1, Hexa, Hikeshi, Hmgcr, Hmgcs1, Hmgn3, Hoga1, Hprt1, Hsd3b7, Hspe1, Hypk,
Ifrd1, Irak1, Itih4, Klkb1, Kmo, Lamp1, Lamp2, Lamtor2, Lcat, Ldhal1, Lhpp, Lipc, Lypla1, Manba, Mbl1, Mfsd2a, Mgat4b, Mif, Mpnd, Mrps23, Mrps25, Mrps33, Mst1, Mtss1, Myh9,
Naxd, Ndfip1, Ndufa10l1, Ndufa5, Ndufs2, Ninj1, Nme2, Nqo1, Nr1h4, Nr1i2, Nrbp2, Nsun2, Nudt4, Oplah, Os9, Pacc1, Park7, Pbld1, Pcca, Pcyt2, Pef1, Pex5, Pfdn1, Pgam1, Pgm1,
Pgrmc1, Phb2, Pitrm1, Plbd2, Plin3, Pmvk, Pnpla2, Pold4, Polg2, Pon1, Pon2, Ppcs, Ppm1b, Prdx1, Prelid1, Psma4, Psmb3, Psmb7, Psmc2, Psmc4, Psmd13, Psmd2, Psme1, Psme2, Psme4,
Rab11a, Rab17, Rab5if, Ran, Rbbp7, Rbm39, Rbp1, Rdh16, Reep6, Rexo2, RGD1564906, RGD1565157, Rida, Rnf130, Rnf139, Rpl10, Rpl12, Rpl29, Rps15, Rps19, Rpsa, Samm50, Sc5d, Sdcbp, Sdf4,
Selenbp1, Selenof, Sephs2, Serf2, Serpina10, Serpina3m, Serpina3n, Slc22a1, Slc22a18, Slc25a10, Slc31a1, Slc37a4, Smpd1, Snx2, Sod1, Sod2, Sorbs1, Spag9, Spp2, Stard10, Stard7, Stradb, Sult1e1, Tars1, Tbca,
Tcea3, Tfam, Tgoln2, Thnsl2, Timm10, Timm13, Timm8a1, Tm9sf2, Tmed2, Tmed9, Tmem134, Tmem14c, Tmem150a, Tmem256, Tmem53, Tpt1, Tram1, Tsku, Tst, Txndc15, Ube2l6, Ugdh, UGT1A6, Ugt2b15, Upb1,
Uqcrc2, Uqcrh, Use1, Vdac2, Vdac3, Vmp1, Vtn, Wbp2, Wdr83os, Zfp189, Zfp260, Zfp354a

Down-regulated or lower (312):
Cth, Prdx4, Mgat3, Btf3, Slc25a25, Acads, Msmo1, Chst10, Srd5a1, Rpl6, Tyrobp, Serping1, Dpys, Slpi, Cd302, Msrb1, Sigmar1, Apoa5, S100a4, Ugp2, Tacr1, Cyp2c11, Trnt1, Hmga2, Mag,
S100a9, Ndufb8, Stac3, Xpo7, Banf1, Adipor2, Serpini2, Il33, Capn15, Unc5a, Bri3, Pxmp2, Pitpnb, Uso1, Txn1, Arg1, Hp, Sccpdh, Ibsp, Faap24, Napa, Gc, Hal, Stt3b, Slc10a1,
Fahd1, Gnmt, Mtch2, Isca2, Gda, Furin, Crot, Atp5mc2, Prlr, Otc, Fkbp11, S100b, F5, Rrp7a, Anxa1, Prodh2, Gadd45a, Aadac, Katnbl1, Ehhadh, Apoc1, Amacr, Agxt2, Eif4g2, Fabp1,
Serp1, Tmed10, Rps20, Pecr, Itih3, Serpind1, Sumo3, C1qc, Clu, Id2, Jun, Pemt, Cib1, Snw1, Lage3, Cdo1, Plpp3, Tmem176a, Plk2, Adh1c, Tln2, Cdc42, Nfe2l2, Rps8, Ppp1ca,
Npc2, Tmpo, Pdia3, Fam98a, Guk1, Qprt, Akr1a1, Cd1d1, Erp29, Cstb, Fgb, RGD1561181, Anapc2, Decr1, C1qb, Kcna2, Grhpr, Mgat1, Ghdc, Ppa1, Ccdc126, Perp, Crem, Lyz2, Ctss,
Cops9, Jagn1, Cd74, LOC685548, Ier2, Hsbp1, Bet1, Pabir1, Ppp1cc, Cyp17a1, Ccl6, Slco2b1, Rbm25l1, Hspb3, Prg2, Ppif, Sult1a1, Fetub, Dhrs1, Trap1, Irf1, Ube2z, Ldha, Pklr, RT1-Da,
Lamtor1, Atp5mc3, G0s2, Prkd3, Tubb4b, Mterf4, Bcas2, C1qa, Urah, Sdhd, Ostf1, Gstp1, Glod5, Dmac1, Rarres2, Hsd17b6, Id3, Acaa2, Avpr1a, Smad5, Inhbe, Nlgn2, Rpl18, Mtarc2, Pttg1ip,
Dapk1, Kynu, Pfdn5, Nap1l4, Mrps31, Thada, Mat2b, G6pc1, Fbp1, Plau, Manf, Rpl39, Slc2a2, Nptxr, Cd63, Acadl, C9, Sub1, Lrp1, Prph, Cela1, Sdhb, Tmem50a, Stat2, Tsc22d1,
Smim14, Tmcc2, Selenop, LOC120101643, Gabarap, Ubl4a, Fabp7, Slc25a30, Dusp2, Fech, Slc27a2, Rps10, Btg2, Echs1, Dynll1, Rraga, Inmt, Aif1, Cisd1, Gnpnat1, Gldc, Gne, Retsat, Sars1, Sert1,
Pah, Eef1b2, Abhd2, Osgin1, Slc38a3, Psma6, Bzw1, Mrps24, Alas2, Cox5a, Flna, Alb, Lman1, Mat1a, Fads2, Apcs, Rpl23, Jade1, Map2k5, Orai1, Eif2s2, Ndufs7, Plac8, Acsl1, Eif3g,
Pts, Insig2, Tmed7, Acta2, Prdx2, Tmem97, Arf4, Ddx6, Marchf6, Cxcl12, Ang, Helz2, Ndufb11, Mrps16, Dnpep, Scn4a, Carhsp1, Plg, Swi5, Nedd8, Clec4f, Gjb1, Ctsh, Fbxo9, Slc34a2,
Rai14, Acox1, Rnf10, Rnf114, Mrps7, Mrps5, F10, Serpina3c, Nsdhl, Atf3, Cxxc5, Canx, Ddx27, Vps51, Pnp, Gk, Msl2, Rps11, Tat, Fcgrt, Alad, Myd88, Zfp36l1, Ca3, Clp1,
Popdc2, Fmo1, Pigr, Rnase4, Asic3, Wfdc2, Pole4, Pnrc1, Abi1, Sparc, Cideb, Hsd17b2
